# CPC006 VCAP 24H-akt inhibitor iv-10.0

Organism: Homo sapiens
Source: Enrichr library LINCS L1000 Chem Pert
Set type: genes differentially expressed after treatment with a drug or compound
Resource: https://clue.io/

Up-regulated or higher (146):
- AASS (aminoadipate-semialdehyde synthase)
- ACTG1 (actin gamma 1)
- ADAMTS8 (ADAM metallopeptidase with thrombospondin type 1 motif 8)
- ADCY2 (adenylate cyclase 2)
- ADH5 (alcohol dehydrogenase 5 (class III), chi polypeptide)
- AKR1C2 (aldo-keto reductase family 1 member C2)
- AKT1 (AKT serine/threonine kinase 1)
- ALDH2 (aldehyde dehydrogenase 2 family member)
- ANKRD12 (ankyrin repeat domain 12)
- ANP32A (acidic nuclear phosphoprotein 32 family member A)
- AP3S2 (adaptor related protein complex 3 subunit sigma 2)
- APOE (apolipoprotein E)
- APRT (adenine phosphoribosyltransferase)
- ARHGEF3 (Rho guanine nucleotide exchange factor 3)
- ASCC1 (activating signal cointegrator 1 complex subunit 1)
- ASMTL (acetylserotonin O-methyltransferase like)
- ATG9A (autophagy related 9A)
- ATP2B3 (ATPase plasma membrane Ca2+ transporting 3)
- BCLAF1 (BCL2 associated transcription factor 1)
- BEX4 (brain expressed X-linked 4)
- BMP3 (bone morphogenetic protein 3)
- BMP7 (bone morphogenetic protein 7)
- BNC2 (basonuclin zinc finger protein 2)
- C2CD2L (C2CD2 like)
- C2CD5 (C2 calcium dependent domain containing 5)
- C5 (complement C5)
- CACNA1I (calcium voltage-gated channel subunit alpha1 I)
- CASKIN2 (CASK interacting protein 2)
- CBLL1 (Cbl proto-oncogene like 1)
- CCKAR (cholecystokinin A receptor)
- CCL25 (C-C motif chemokine ligand 25)
- CD81 (CD81 molecule)
- CDC14A (cell division cycle 14A)
- CDH6 (cadherin 6)
- CDK10 (cyclin dependent kinase 10)
- CDKN2D (cyclin dependent kinase inhibitor 2D)
- CLN3 (CLN3 lysosomal/endosomal transmembrane protein, battenin)
- CNKSR1 (connector enhancer of kinase suppressor of Ras 1)
- COCH (cochlin)
- COL8A2 (collagen type VIII alpha 2 chain)
- COLGALT2 (collagen beta(1-O)galactosyltransferase 2)
- COX7A2 (cytochrome c oxidase subunit 7A2)
- COX7B (cytochrome c oxidase subunit 7B)
- CPA4 (carboxypeptidase A4)
- CPD (carboxypeptidase D)
- CRBN (cereblon)
- CREB1 (cAMP responsive element binding protein 1)
- CTDP1 (CTD phosphatase 1)
- CTF1 (cardiotrophin 1)
- CYLD (CYLD lysine 63 deubiquitinase)
- CYP2W1 (cytochrome P450 family 2 subfamily W member 1)
- DARS1 (aspartyl-tRNA synthetase 1)
- DCAF10 (DDB1 and CUL4 associated factor 10)
- DICER1 (dicer 1, ribonuclease III)
- DNAH9 (dynein axonemal heavy chain 9)
- DNAJC6 (DnaJ heat shock protein family (Hsp40) member C6)
- DNMT3L (DNA methyltransferase 3 like)
- DPYSL4 (dihydropyrimidinase like 4)
- DSE (dermatan sulfate epimerase)
- DTNA (dystrobrevin alpha)
- ECEL1 (endothelin converting enzyme like 1)
- EDEM2 (ER degradation enhancing alpha-mannosidase like protein 2)
- EFCAB11 (EF-hand calcium binding domain 11)
- ELP3 (elongator acetyltransferase complex subunit 3)
- EMX1 (empty spiracles homeobox 1)
- EP300 (EP300 lysine acetyltransferase)
- EPAS1 (endothelial PAS domain protein 1)
- EPN2 (epsin 2)
- ERLIN1 (ER lipid raft associated 1)
- FBXO9 (F-box protein 9)
- FERMT2 (FERM domain containing kindlin 2)
- FOXC2 (forkhead box C2)
- FOXRED2 (FAD dependent oxidoreductase domain containing 2)
- GAA (alpha glucosidase)
- GAPDH (glyceraldehyde-3-phosphate dehydrogenase)
- GNG5 (G protein subunit gamma 5)
- GPR22 (G protein-coupled receptor 22)
- GREM2 (gremlin 2, DAN family BMP antagonist)
- GRID2 (glutamate ionotropic receptor delta type subunit 2)
- GRM4 (glutamate metabotropic receptor 4)
- GTF2E2 (general transcription factor IIE subunit 2)
- GTF2F1 (general transcription factor IIF subunit 1)
- GTSE1 (G2 and S-phase expressed 1)
- H2BC8 (H2B clustered histone 8)
- HAVCR1 (hepatitis A virus cellular receptor 1)
- HAX1 (HCLS1 associated protein X-1)
- HBB (hemoglobin subunit beta)
- HEMK1 (HemK methyltransferase 1, mitochondrial release factors N(5)-glutamine)
- HOXB8 (homeobox B8)
- HRC (histidine rich calcium binding protein)
- HSD17B11 (hydroxysteroid 17-beta dehydrogenase 11)
- HSPH1 (heat shock protein family H (Hsp110) member 1)
- HUS1 (HUS1 checkpoint clamp component)
- IDH3A (isocitrate dehydrogenase (NAD(+)) 3 catalytic subunit alpha)
- ISG20 (interferon stimulated exonuclease gene 20)
- ITGA8 (integrin subunit alpha 8)
- ITGB2 (integrin subunit beta 2)
- ITGB3 (integrin subunit beta 3)
- JUN (Jun proto-oncogene, AP-1 transcription factor subunit)
- KRT10 (keratin 10)
- KRT5 (keratin 5)
- LGALS4 (galectin 4)
- MAP2K3 (mitogen-activated protein kinase kinase 3)
- MELK (maternal embryonic leucine zipper kinase)
- MNAT1 (MNAT1 component of CDK activating kinase)
- MVB12B (multivesicular body subunit 12B)
- NAV2 (neuron navigator 2)
- NPEPL1 (aminopeptidase like 1)
- NPR2 (natriuretic peptide receptor 2)
- NRF1 (nuclear respiratory factor 1)
- OGFRL1 (opioid growth factor receptor like 1)
- P2RY14 (purinergic receptor P2Y14)
- P2RY2 (purinergic receptor P2Y2)
- PAF1 (PAF1 component of Paf1/RNA polymerase II complex)
- PCDH7 (protocadherin 7)
- PIGF (phosphatidylinositol glycan anchor biosynthesis class F)
- PKLR (pyruvate kinase L/R)
- PLCE1 (phospholipase C epsilon 1)
- PLXDC1 (plexin domain containing 1)
- PLXNA1 (plexin A1)
- PPARG (peroxisome proliferator activated receptor gamma)
- PPFIBP2 (PPFIB scaffold protein 2)
- PPP1R14B (protein phosphatase 1 regulatory inhibitor subunit 14B)
- PTGDR (prostaglandin D2 receptor)
- PTK2B (protein tyrosine kinase 2 beta)
- RBCK1 (RANBP2-type and C3HC4-type zinc finger containing 1)
- RBM15B (RNA binding motif protein 15B)
- REX1BD (required for excision 1-B domain containing)
- RPA1 (replication protein A1)
- RPL18 (ribosomal protein L18)
- RREB1 (ras responsive element binding protein 1)
- RRP8 (ribosomal RNA processing 8)
- SLC38A7 (solute carrier family 38 member 7)
- SPINK2 (serine peptidase inhibitor Kazal type 2)
- STX1A (syntaxin 1A)
- TOR1AIP1 (torsin 1A interacting protein 1)
- TRIM13 (tripartite motif containing 13)
- UTP25 (UTP25 small subunit processome component)
- VWA7 (von Willebrand factor A domain containing 7)
- WASHC3 (WASH complex subunit 3)
- ZNF783 (zinc finger protein 783)
- ZNF79 (zinc finger protein 79)
- ZNHIT2 (zinc finger HIT-type containing 2)
- ZNHIT3 (zinc finger HIT-type containing 3)
- ZNHIT6 (zinc finger HIT-type containing 6)
- ZWINT (ZW10 interacting kinetochore protein)

Down-regulated or lower (85):
ACSL5, ADAM3A, ADGRE3, ADRB2, AGK, AMH, ANKRD36BP2, APOC4, APOE, ARL1, ARRB2, ASGR2, ATP2C1, ATP6V1D, ATP9A, BCAT1, BCL6, BRCA2, C8orf44, CACFD1, CADM4, CALR, CAMK2G, CAPRIN2, CD40,
CDC16, CDC25A, CDK2, CER1, CHMP6, CIB2, CLSTN1, CLTCL1, CMA1, CNOT4, COPB2, CR2, CTTN, CUL3, CYP2C9, DBN1, DDOST, DDX27, DLK2, DNAJC1, DNAJC9, DOCK2, DSG2, DTNA, ESRRA,
F10, FGA, FGFR2, FLJ11292, FOLH1, GK, GNA11, GPR88, GPRC5B, GUCY1A2, H2AC6, HCG4, HMBS, KCNJ13, KIFBP, LAGE3, ME2, NAXD, NIBAN1, NOTCH1, NR4A2, P4HA2, PIP4K2B, PRKACA, QTMAN,
SCAND1, SMNDC1, TARBP1, TATDN2, TEDC2, TENT4A, TGFBR2, TRAM2, ZMYM2, ZNF862
